Organism: Homo sapiens
Source: Enrichr library LINCS L1000 Chem Pert
Set type: genes differentially expressed after treatment with a drug or compound
Resource: https://clue.io/

Up-regulated or higher (65):
GPRASP3 CD164 KIF22 MAP2K2 HNRNPL RAB27A NPBWR2 CAPRIN1 SHTN1 ASCC3 PPARG REEP4 ST3GAL6 MEAK7 CEP76 EPS8 FZD1 PROS1 DBP ZNF821 DECR2 NPRL3 SLC1A4 FAM234B SEC63
KDM4A AIPL1 PIK3R3 PMPCA AKIRIN2-AS1 NR2F6 KBTBD11 NCR3 DPT MEIS3P1 NTRK2 CAPN1 ELP4 NPEPL1 ALPG ANKRD27 HEATR1 AKR1A1 SFN ITGB3 RB1 PMP22 CLCNKB NCAPD2 PIGF
MTMR7 PSMB10 GAPDH KCNF1 FBLN2 ITGA2B DYNC1LI2 RPA1 RARB PNLIPRP2 CD209 BIRC5 KCTD5 ASCL1 KDELR2

Down-regulated or lower (66):
- ADRA1A (adrenoceptor alpha 1A)
- AKR1B1 (aldo-keto reductase family 1 member B)
- AMZ2 (archaelysin family metallopeptidase 2)
- ANKRA2 (ankyrin repeat family A member 2)
- ANKRD12 (ankyrin repeat domain 12)
- AP1M2 (adaptor related protein complex 1 subunit mu 2)
- APBB2 (amyloid beta precursor protein binding family B member 2)
- ARSD (arylsulfatase D)
- ASGR2 (asialoglycoprotein receptor 2)
- ASIC2 (acid sensing ion channel subunit 2)
- ASXL2 (ASXL transcriptional regulator 2)
- AURKA (aurora kinase A)
- BAGE (B melanoma antigen)
- BCAT1 (branched chain amino acid transaminase 1)
- C10orf95 (chromosome 10 open reading frame 95)
- C11orf71 (chromosome 11 open reading frame 71)
- CAPZA2 (capping actin protein of muscle Z-line subunit alpha 2)
- CCHCR1 (coiled-coil alpha-helical rod protein 1)
- CHEK1 (checkpoint kinase 1)
- CHRNA3 (cholinergic receptor nicotinic alpha 3 subunit)
- CHRNA5 (cholinergic receptor nicotinic alpha 5 subunit)
- CORO1A (coronin 1A)
- DHRS2 (dehydrogenase/reductase 2)
- DICER1 (dicer 1, ribonuclease III)
- DNAI2 (dynein axonemal intermediate chain 2)
- DNASE1L1 (deoxyribonuclease 1 like 1)
- DPYD (dihydropyrimidine dehydrogenase)
- DRAM1 (DNA damage regulated autophagy modulator 1)
- DSG2 (desmoglein 2)
- EBAG9 (estrogen receptor binding site associated antigen 9)
- EED (embryonic ectoderm development)
- ESS2 (ess-2 spliceosome associated protein)
- ETHE1 (ETHE1 persulfide dioxygenase)
- FKBP4 (FKBP prolyl isomerase 4)
- H4C4 (H4 clustered histone 4)
- HAX1 (HCLS1 associated protein X-1)
- HEG1 (heart development protein with EGF like domains 1)
- HEMK1 (HemK methyltransferase 1, mitochondrial release factors N(5)-glutamine)
- HHEX (hematopoietically expressed homeobox)
- IL21R (interleukin 21 receptor)
- ISYNA1 (inositol-3-phosphate synthase 1)
- ITGB3BP (integrin subunit beta 3 binding protein)
- JTB (jumping translocation breakpoint)
- LDB3 (LIM domain binding 3)
- MELK (maternal embryonic leucine zipper kinase)
- NFKBIE (NFKB inhibitor epsilon)
- NPAS2 (neuronal PAS domain protein 2)
- PLEKHH3 (pleckstrin homology, MyTH4 and FERM domain containing H3)
- PLP1 (proteolipid protein 1)
- PLS3 (plastin 3)
- PLXDC1 (plexin domain containing 1)
- PPP1R12B (protein phosphatase 1 regulatory subunit 12B)
- PRCP (prolylcarboxypeptidase)
- PVRIG (PVR related immunoglobulin domain containing)
- RAI14 (retinoic acid induced 14)
- REX1BD (required for excision 1-B domain containing)
- RFPL2 (ret finger protein like 2)
- RNASEH2A (ribonuclease H2 subunit A)
- SERPINB3 (serpin family B member 3)
- SH3BP5 (SH3 domain binding protein 5)
- SLC29A1 (solute carrier family 29 member 1 (Augustine blood group))
- SLC30A10 (solute carrier family 30 member 10)
- SLC35E2A (solute carrier family 35 member E2A (pseudogene))
- SLC38A6 (solute carrier family 38 member 6)
- SLC5A6 (solute carrier family 5 member 6)
- SRPK3 (SRSF protein kinase 3)

Gene list: CPC006 NCIH2073 6H-bms-754807-10.0
